Organism: Rattus norvegicus
Source: Enrichr library DrugMatrix
Set type: genes differentially expressed in rat or human cells and tissues after a compound
Resource: https://ntp.niehs.nih.gov/drugmatrix/

Up-regulated or higher (323):
Abhd8, Abi1, Acta1, Acyp1, Adgre5, Adora3, Adra1b, Akap12, Akap4, Akt2, Alox15, Alpk3, Ankrd13c, Anxa1, Apoa1, Araf, Arf4, Arhgap27, Arhgdib, Arhgef18, Asb8, Asic3, Asxl1, Atic, Atp1b3,
Atp2b1, Atp5f1a, Atp5pb, Atp5po, Atraid, Baat, Banf1, Bcas2, Bkgd, Bpgm, Bri3, Bst1, Btf3, C17h6orf62-ps1, C1qc, Ca2, Canx, Capn15, Casq1, Cblb, Cbll1, Ccl6, Ccna2, Ccng1, Ccni,
Ccnt2, Cd1d1, Cd36, Cd48, Cdc25b, Cdc42, Cdc42ep3, Cdk1, Cdkn2c, Cept1, Cert1, Chd4, Chordc1, Chst10, Churc1, Ckm, Clcn1, Cltc, Cndp1, Copa, Cox18, Cpa3, Cpeb4, Cs, Ctbp1,
Ctss, Cxxc5, Cycs, Dapk1, Dazap1, Ddx27, Ddx42, Ddx54, Deaf1, Dennd5a, Dock8, Dohh, Dstn, Dusp11, Dusp2, Dusp7, Dync1i2, Dynll1, Eef1e1, Emb, Ep300, Esd, Etnk1, Exoc3l4, Faap24,
Fam111a, Fam117a, Fam76a, Farsb, Fcmr, Fcna, Fech, Fem1b, Fgl2, Fmnl3, Foxn3, G3bp2, Gch1, Ghdc, Glcci1, Gldc, Glod5, Glul, Gripap1, Gsta2, Gstp1, Gypc, Hck, Hectd1, HIAT1,
Hipk1, Hmga2, Hmgb2, Hnrnpa1, Hnrnpf, Hrg, Hsbp1, Hspa5, Hspe1, Ibsp, Ifit1, Ifit3, Impact, Inhbe, Irf7, Irf9, Jagn1, Jchain, Katnbl1, Kcna2, Pnp, Kmt2b, Kmt2c, Kti12, Lage3,
Lbr, Ldhal1, Lgals3, Lgals3bp, Lig4, Lmo4, LOC100910973, LOC498277, Lrba, Lsm12, Lypla2, Lyz2, Maf, Mag, Mast3, Mau2, Mbtps1, Med1, Mfn2, Mgat3, Mgst1, Mmp2, Mob1a, Morc3, Mpc1,
Mrfap1, Mrpl53, Mrps11, Mrps5, Msl1, Mtpn, Mtrf1l, Myo9b, Ndufb8, Nedd4, Nfe2l2, Nlgn2, Nme1, Npc2, Npm1, Nptxr, Numa1, Numb, Ogt, Oser1, P4hb, Pabir1, Pan3, Papola, Papss1,
Pcmtd2, Pcna, Pcsk7, Pdia3, Pecr, Pgk1, Pias1, Pilrb2l2, Pip5k1c, Pkd2, Pklr, Pld2, Pnpla2, Pola2, Polr2f, Pom121, Popdc2, Ppp1cb, Ppp1cc, Ppp1r9b, Ppp2r1b, Ppp4r3a, Prc1, Prf1, Prg2,
Prpf39, Prph, Prps1, Prr13, Prr14, Psma1, Psmb10, Ptpn11, Ptpn7, Ptprc, Rab11b, Rab5if, Rack1, Rai14, Raly, Ranbp9, Rbbp6, Rbm3, Rbm39, Rere, RGD1561181, Rnasel, Rpl10a, Rpl23, Rpl29,
Rpl6, Rps19, Rrp7a, RT1-Da, Runx1, Sars1, Scamp2, Scn4a, Sec31a, Selenof, Selenop, Septin5, Serpini2, Sert1, Sertad2, Sh2b1, Shmt2, Sike1, Slc4a1, Slc6a18, Slpi, Sltm, Smad5, Smim14, Smox,
Snrpel1, Snx2, Snx3, Snx5, Xdh, Sp110, Spon2, Src, Srrm2, Srsf11, Ssx2ip, Stap1, Stard7, Stradb, Swi5, Syvn1, Tacr1, Taldo1, Tarbp2, Tardbp, Tfrc, Thada, Tln1, Tnf, Tnfsf13,
Tnni2, Tpm4, Tspan3, Tuba1b, Tubb4b, Txn1, Tyrobp, Uhrf2, Usp2, Usp5, Vdac3, Vim, Vps51, Vwf, Wdr13, Wipf1, Ybx3, Yme1l1, Ypel4, Zcchc7, Zfc3h1, Zmat2, Zranb2

Down-regulated or lower (277):
Rps15, Minpp1, Kdelr2, Hmbs, Msrb1, Arap1, Ldha, Nsa2, Arl4a, Anapc11, LOC366772, Eif4a1, Eef1g, Gnb1, Dnase1l3, Samm50, Nsmaf, Pts, Dhrs11, Ucp2, Urod, Abtb1, Tjap1, Sparc, Tmem50a,
Hmgn1, Actl6a, Rps8, Ppp2cb, Kcnn4, Eva1b, Ilk, Mogs, Cib1, Fen1, Cic, Atg101, Bnip3l, Hddc2, Ap1s2, Txnip, Atp6v1c1, Tpt1, Eif3g, Mrps12, Ola1, Mrpl17, Rfc3, Ddx39a, Tmem14c,
Tagln2, Spc25, Cox17, Psmc1, Ndufa5, Mmp14, Rac1, Calm3, Cops9, Tmem223, Urah, RGD1565157, H1f0, Pglyrp1, Capg, Gbe1, Ap2m1, Dpp7, Lsm8, Lig1, Eef1b2, B3GNT1, Khk, Luc7l2, Psma5,
Polr2g, Nudt16l1, Rbbp7, Cotl1, Psmb3, Dnajc8, Csde1, Acadl, Arl2bp, Hopx, Zdhhc16, Tmem256, Pgam1, Flna, Cdr2, Klf6, Ncln, Itpa, Rgr, Srsf3, Sod1, Limd2, Dkc1, Stmn1, Alas2,
Zfp36l2, LOC685548, Carhsp1, Card19, Creg1, Kel, Mrpl28, Anp32a, Cstb, Rps17, Cox5a, Uqcrh, Ostf1, Rps3a, Serbp1, Mif, Ndufa3, Haus4, Wbp2, Eif5, Eif2s1, Sub1, Sptbn1, Ttc1, Hnrnpm,
Sap18, S100a4, Stat3, Eif2s2, Nsun2, Fancd2, Pip4k2a, RGD1564906, Pmpca, Fam120a, Ypel3, Strip1, Gata1, RGD1563521, Ltap1, Fip1l1, Rps10, Psmd13, Wdr1, Fcnb, Rexo2, Cnppd1, Zfx, Dennd4b, Golga4,
Psme4, Psmc4, Rpl35a, Tcp1, Etf1, Dis3l, RT1-DMb, Kat2b, Lsp1, Mmp9, Mpp1, Ythdf1, Nfe2, Rassf5, Coxfa4l3, Gpnmb, Psmd4, Gda, Psma4, Bola1, Rec114, Xpo7, Zfand6, Rpl21, Hbs1l,
Acsl4, Rbm17, C1qa, Git2, Usp7, Tacc3, Fbxo7, Guk1, Psmd5, Spop, Akr1a1, Rps6, Rab11a, Cnn2, Zfp36l1, Ints14, Psmd2, Gtpbp2, Tmcc2, Atp6ap2, Ptpn18, Anapc2, Cdc50a, Lsm5, Rbm10,
Rab6a, Atp6v0b, Snrpb, H2ax, Rpl12, Use1, Ncbp1, Snw1, Cr1l, Plac8, Spc24, Hdac1, Atp5f1c, Arhgap45, Slc40a1, Lrg1, Dnpep, Phb2, Vsir, Pum3, Ndufs7, Septin9, Eif3h, Cfl1, Gusb,
Rpl10, Sumo3, Lcn2, Brpf1, Cln6, Kifc1, Ggh, Psmc2, Rgs2, Rpia, Cd53, Itm2c, Igfbp5, Unc93b1, Puf60, Chst12, Prdx2, Mdh2, Cdv3l1, Arrb2, Mrpl45, Rpl32, Cnot9, Copz1, Lamtor2,
Cnp, Ip6k1, Tmed9, Rnpep, Ifrd2, Commd8, Nkg7, Sae1, C18h18orf32, Cops4, Isca1, Akap17a, Pcolce, Ccz1, Ikzf5, Slc38a2, Vdac2, Nop53, Ptpn6, Atp5mc1, Rnaset2, Abcf1, Cdipt, Col1a1, Alad,
Rsad2, Anp32e

Gene list: Ethanol-6000 mg/kg in Saline-Rat-Bone marrow-3d
